Set: Rifaximin_HS-578T
Species: Homo sapiens
Database: Harmonizome dataset Tahoe Therapeutics Tahoe 100M Perturbation Atlas
Description: Rifaximin perturbation in HS-578T cell line (Tahoe Therapeutics)
Set type: drug perturbation
Association: gene-drug perturbation associations by differential expression of gene following drug perturbation
Measurement: gene expression by RNA-seq

Increased expression (100):
TRIO, COL6A3, ATP13A3, HSP90B1, IGFBP3, RPL7, HNRNPA2B1, HSP90AB1, HSPA5, CALR, CANX, MYH9, NAMPT, CADM1, SPAG9, KCNMA1, PABPC1, TMSB4X, CXCL8, PTK2, GOLGA4, OGA, AHNAK, RASA2, LDHA,
SPOCK1, TNIP1, NPM1, RPL26, ITGB1, ZNF292, PPP2R2A, WSB1, RAD21, APP, PGK1, UBR5, TFG, SMAD3, ZFAND3, PPP1R15A, HNRNPU, RLF, ADM, RPL23, HELZ, KLF7, CTNNA1, RPL12, NFE2L1,
USP3, TPM2, ADAM17, PTMA, ADAM9, FOXJ3, PRKDC, MYL6, ALCAM, SPTBN1, EIF4A2, CAMTA1, RPL35A, ANXA2, FMNL2, SHB, CSDE1, SOD2, MATR3, PPME1, HYCC1, FXR1, YBX1, HOOK2, ANKRD11,
FLNA, KMT2E, SERPINE2, NPEPPS, HMGB2, WAC, DENND5A, DNAJC5, MIER1, AP2B1, PAPPA, SKIC3, RBM39, RYK, SUPT5H, SLMAP, YWHAE, KCTD9, RICTOR, RPL13A, COPA, EEF2, EIF1, EEF1G, ARRDC3

Decreased expression (100):
- GAPDH (glyceraldehyde-3-phosphate dehydrogenase)
- NDRG1 (N-myc downstream regulated 1)
- MT2A (metallothionein 2A)
- FN1 (fibronectin 1)
- VIM (vimentin)
- CD44 (CD44 molecule (IN blood group))
- FTL (ferritin light chain)
- LOX (lysyl oxidase)
- NKAIN3 (sodium/potassium transporting ATPase interacting 3)
- TMSB10 (thymosin beta 10)
- ZBTB20 (zinc finger and BTB domain containing 20)
- COL1A1 (collagen type I alpha 1 chain)
- EGR1 (early growth response 1)
- CYB5R3 (cytochrome b5 reductase 3)
- F3 (coagulation factor III, tissue factor)
- CDH13 (cadherin 13)
- TIMP3 (TIMP metallopeptidase inhibitor 3)
- TGFBI (transforming growth factor beta induced)
- P4HB (prolyl 4-hydroxylase subunit beta)
- IER3 (immediate early response 3)
- PHLDA1 (pleckstrin homology like domain family A member 1)
- TAPBP (TAP binding protein)
- MTSS1 (MTSS I-BAR domain containing 1)
- TIMP1 (TIMP metallopeptidase inhibitor 1)
- POTEF (POTE ankyrin domain family member F)
- TPM4 (tropomyosin 4)
- RPS2 (ribosomal protein S2)
- LIMS1 (LIM zinc finger domain containing 1)
- PDLIM5 (PDZ and LIM domain 5)
- GNAS (GNAS complex locus)
- LOC112694756 (uncharaterized LOC112694756)
- NRP1 (neuropilin 1)
- VCL (vinculin)
- OSMR (oncostatin M receptor)
- TPT1 (tumor protein, translationally-controlled 1)
- WWTR1 (WW domain containing transcription regulator 1)
- ST3GAL1 (ST3 beta-galactoside alpha-2,3-sialyltransferase 1)
- VDAC1 (voltage dependent anion channel 1)
- ACTG1 (actin gamma 1)
- ADAM12 (ADAM metallopeptidase domain 12)
- EXT1 (exostosin glycosyltransferase 1)
- RPL28 (ribosomal protein L28)
- PDE4D (phosphodiesterase 4D)
- ENO2 (enolase 2)
- MAGI2 (membrane associated guanylate kinase, WW and PDZ domain containing 2)
- ZSWIM6 (zinc finger SWIM-type containing 6)
- PLOD1 (procollagen-lysine,2-oxoglutarate 5-dioxygenase 1)
- RUNX1 (RUNX family transcription factor 1)
- VEGFA (vascular endothelial growth factor A)
- MAML2 (mastermind like transcriptional coactivator 2)
- COL1A2 (collagen type I alpha 2 chain)
- COL5A1 (collagen type V alpha 1 chain)
- AGAP1 (ArfGAP with GTPase domain, ankyrin repeat and PH domain 1)
- ADAMTS6 (ADAM metallopeptidase with thrombospondin type 1 motif 6)
- CLMP (CXADR like cell adhesion molecule)
- HMGA2 (high mobility group AT-hook 2)
- WASF2 (WASP family member 2)
- GLIS3 (GLIS family zinc finger 3)
- FBN1 (fibrillin 1)
- EHD2 (EH domain containing 2)
- STC1 (stanniocalcin 1)
- PPDPF (pancreatic progenitor cell differentiation and proliferation factor)
- SRRM2 (serine/arginine repetitive matrix 2)
- INHBA (inhibin subunit beta A)
- SHISA5 (shisa family member 5)
- SLC38A2 (solute carrier family 38 member 2)
- ABCA1 (ATP binding cassette subfamily A member 1)
- SLC4A7 (solute carrier family 4 member 7)
- MT1X (metallothionein 1X)
- PRMT2 (protein arginine methyltransferase 2)
- ZBTB38 (zinc finger and BTB domain containing 38)
- PACS1 (phosphofurin acidic cluster sorting protein 1)
- IL6 (interleukin 6)
- HLA-A (major histocompatibility complex, class I, A)
- ATXN1 (ataxin 1)
- PLOD2 (procollagen-lysine,2-oxoglutarate 5-dioxygenase 2)
- FAF1 (Fas associated factor 1)
- RPS25 (ribosomal protein S25)
- NAV1 (neuron navigator 1)
- RNF220 (ring finger protein 220)
- VCAN (versican)
- RPL36A (ribosomal protein L36a)
- FTH1 (ferritin heavy chain 1)
- SH3BGRL3 (SH3 domain binding glutamate rich protein like 3)
- INTS6 (integrator complex subunit 6)
- PXDN (peroxidasin)
- UGDH (UDP-glucose 6-dehydrogenase)
- S100A10 (S100 calcium binding protein A10)
- TENM3 (teneurin transmembrane protein 3)
- POLR2A (RNA polymerase II subunit A)
- ARL6IP1 (ARL6 interacting reticulophagy regulator 1)
- ASPH (aspartate beta-hydroxylase)
- ASAP1 (ArfGAP with SH3 domain, ankyrin repeat and PH domain 1)
- SLC25A51 (solute carrier family 25 member 51)
- CLIC4 (CLIC family member 4)
- EGFR (epidermal growth factor receptor)
- BHLHE40 (basic helix-loop-helix family member e40)
- CDK2AP2 (cyclin dependent kinase 2 associated protein 2)
- CNTN5 (contactin 5)
- CSF1 (colony stimulating factor 1)
